# ADSS2

Organism: Homo sapiens
Source: Harmonizome dataset LINCS L1000 CMAP CRISPR Knockout Consensus Signatures
Set type: gene perturbation
Association: gene-gene associations by differential expression of gene A following perturbation of gene B
Measurement: gene expression by L1000 assay

adenylosuccinate synthase 2 (NCBI Entrez Gene Database, 159)

Increased expression (249):
IGFBP2, SLPI, XIC, TARBP1, TFRC, FABP7, STEAP1, KLK10, AQP3, SPON1, HOPX, FGG, EIF5A, SCNN1A, RGCC, RAD23B, RAI14, IL2RG, CDH1, DEFB1, PON2, TSC22D1, H2AC6, KRT15, ALDH5A1,
LY6D, CA2, KLF6, KLK11, PDLIM2, KLK8, AMDHD2, POU2AF1, CSTA, PSMD10, CALML5, CD79A, MARCKS, GPX1, KRT16, PDCD4, FGB, CST6, SCEL, ADD3, SERPINB3, UGT2B28, ARG1, MAP2K6, NLRP2,
OCRL, SLC27A3, CD59, MALL, CRIPT, DNAJC7, SERINC5, ESR1, SPRR1B, HNRNPL, ID3, ITM2C, SCGB2A1, JCHAIN, H2BC5, GYPC, GNPTAB, RASGRP1, NUTF2, MAGEA3, LBH, OLR1, H1-10, ALDH3A1, ESRP1,
KLK7, LTB, FAM162A, MUC16, TFDP2, NPR1, NRN1, CTSV, PTPRZ1, ACP5, RCAN1, TNFAIP3, FGFR1, MMP11, RHCG, SLC25A46, DCK, HSPA6, TRIM16, PRG2, QRSL1, S100A7, SINHCAF, EMX2, KRT6A,
SPINK5, CXCL13, ATF3, ELF3, BAX, TMED9, SEM1, PIP5K1A, SERPINE2, S100A14, PECR, MZB1, DLST, ATG4A, ABCC5, ABHD10, CLIC5, NMU, APOBEC3B, TAF10, PRMT1, NUSAP1, SPRR1A, RGS10, SERPINB4,
GSTZ1, APOC1, CEBPA, SORD, HOXB7, CCL5, SRD5A1, MLF1, BANK1, FZD3, SLC7A11, CARHSP1, CD27, KLK6, PSMA6, ALDH1A1, STK10, TEX10, RUBCNL, PPP1R15A, BLVRB, JUP, NPC2, WDR41, EHF,
TCF4, MAT2B, PTP4A1, PITX1, LAMP3, EPCAM, RRAS2, HSPB1, MREG, IGLL1, KRT6B, MOCS2, PKP3, UBE2L6, TCL1A, DRC9, CLMN, EAF2, PODXL, SMPDL3A, PLK1, SKAP2, IL15, YPEL5, SIRT3,
KLK5, NCK1, H1-2, TAF15, CLTB, ETNK1, BMERB1, SORBS1, DDIT4, AHNAK2, DSG2, DIPK1A, EAPP, AP3S1, ZNHIT1, ATP6V1A, TM4SF1, TFR2, IER3IP1, PLEKHJ1, NPM1, CCL17, DHRS7, UGP2, FOLR1,
SLC38A2, PNRC1, POLR2J2, TPM4, PDCD10, SPP1, H2AC8, MAGEA12, DNAJB2, CTNNB1, LYPD1, ETHE1, SMYD2, PPP2R3C, CSRP3, TMOD1, RPL26L1, PRAME, BLNK, SAR1B, HLTF, NPRL2, POPDC3, CASP8, SEC13,
SERPINB5, BBOX1, DDX11, CEP68, CHP1, ZSCAN31, DYNLL1, PLGRKT, ZFP36L1, TSPAN13, CD19, P2RY14, MYNN, UBE2E1, UFM1, RAP2C, COG7, PERP, TCL1B, CENPU, RNF141, AK4, HPS4, SMC6

Decreased expression (249):
RPS4Y1 RTN2 AGR2 EFHD1 GAPDH KAZN PHACTR2 DKK1 TGFBR3 DENND2D RHOBTB3 CPE ENPP1 BEX1 ADGRF5 BASP1 MGP EXT1 DACH1 FSTL1 CHGB TBX3 TIMP1 DIXDC1 TPBG
MERTK ARMCX1 KCTD14 PLA2G2A INSR MN1 SYNJ2 EIF1AY LRP8 RGS5 CFD THBS4 ITM2A MGLL AREG MSANTD2 CPB1 MED13 PKM AGAP1 PRDX2 KDM5D SAP30 CXCR4 EPB41L3
ZBTB18 SOX9 ZBTB20 ATP2A2 ADCY9 PBX3 NBPF10 GPER1 FHL1 AKAP1 LPAR1 DDR2 HSD17B2 TNC PIN1 ZEB2 ATP1A1 F13A1 PGAM1 ACKR3 SPEN NFAT5 CPVL NOTCH2NLA S100A11
MX1 OLFM4 GSTM3 TPPP3 SLC2A10 ADGRL2 DKFZP586I1420 TNFRSF21 DST ZMIZ1 DEFA5 CAPN2 CCDC92 RCAN2 NACC2 HBEGF WIF1 LOC283683 CEP350 BGN DAPK1 NRIP1 ENPP4 ACAT2 SKIC2
MID1 EIF4G1 SLIT2 VTCN1 MXRA5 FGR STS VEGFC HYOU1 PAFAH1B1 VSIG4 ELAPOR1 GBP2 FRY HACD3 CADM1 UAP1 WASL SPART PTPRN2 FNDC3B COLEC12 RAPGEF5 ARHGEF40 STC1
PRRC2C GNE MED1 APOLD1 ING3 ACADVL COL4A3 ADIRF CREB3L2 LOXL1 CHSY1 EDEM3 DPM3 WNT5B KCNAB1 NR4A2 TPCN1 PRKDC CX3CR1 ZBTB38 ITGB2 CXCL6 SPOCK1 RANBP1 ASXL2
CDKN2A NEFH NFASC EML3 APOD LARP6 CD300A LMO3 SYT1 CDC42EP3 MYBPC1 DKK3 ZNF12 ICMT GUCY1A1 GPX2 DNASE1L1 CREG1 ECHDC2 IRS1 PDGFD ENPEP DUSP5 NPY1R ACO2
PCP4 VNN1 ANPEP RNF128 PCSK1 SACS SRSF4 DNAJA3 PDE8A TCN1 ARID1A CHI3L2 UCP2 MAP1B KCNJ2 SYNE1 DDX3Y ESF1 LUZP1 CAMKK2 AHR DKK2 CCP110 ST18 PLIN2
RIN2 FBLN2 ASPA TTC39A RXYLT1 AZU1 ABCB1 GOLGA8H CXCL14 AKT3 SLC29A1 ASPH ATP8A1 GPRASP1 GPX3 GNA11 LONP2 CANT1 HIC2 FARP1 SLC37A4 AP1S2 ANXA5 CBX5 TBC1D16
EPS8 ANK3 SLC38A1 B4GALT5 CDCP1 DNAJB14 CLSTN2 POGK UFL1 ELP1 EOGT SDC2 ACOT9 CD163 GUSBP3 PTPRD FBP1 CEP15 FRZB KLHL21 DPAGT1 CEP170 GJA1 MCM3

Link: https://ncbi.nlm.nih.gov/gene/159
